CPC016 A375 6H-guggulsterone-10.0
Homo sapiens, Enrichr library LINCS L1000 Chem Pert

Set type: genes differentially expressed after treatment with a drug or compound
Resource: https://clue.io/

Up-regulated or higher (22):
ALDH18A1, ALDH3A1, ALDOB, AMZ2, BNC2, CASKIN2, CD81, CLN3, DICER1, EP300, ERGIC3, FN1, HSP90B1, IGHM, MPZL1, NREP, PTK2B, SMC1A, SYNGR3, TRPM3, WASHC3, ZNF586

Down-regulated or lower (7):
- AMDHD2 (amidohydrolase domain containing 2)
- ANK2 (ankyrin 2)
- BEX4 (brain expressed X-linked 4)
- CASP6 (caspase 6)
- DPT (dermatopontin)
- GPRASP3 (G protein-coupled receptor associated sorting protein family member 3)
- ZNHIT6 (zinc finger HIT-type containing 6)
